Gene set: BRD-K86027709_-666_A375_6.0_h_10.0_um
Species: Homo sapiens
Database: Harmonizome dataset LINCS L1000 CMAP Signatures of Differentially Expressed Genes for Small Molecules
Set type: small molecule perturbation
Association: gene-small molecule associations by differential expression of gene following small molecule perturbation
Measurement: gene expression by L1000 assay

Increased expression (42):
1060P11.3 LGALS1 CXCL8 TNFAIP6 AMIGO2 H1-0 ABCC3 AXL KRT8 LAPTM5 TSPAN8 PDGFRA LMCD1 LGALS3BP PCNA IL1B FADS2 IER3 SEL1L3 EEF1A2 ALDH1A3 SYNM PNMA2 TMEM106C ALOX5AP
S100A4 PRKCA PLIN2 TM4SF1 MXRA7 BEX1 CXCL1 SERPINB9 SOX9 SERPINA3 RGS2 CD24 ISG15 SMAD3 IL1A CHI3L1 KRT18

Decreased expression (11):
BZW2 SPTSSA NXN CASP2 CXCL9 CBLB CCND2 TLCD3A TIMM22 DDX21 MCOLN1
